Organism: Homo sapiens
Source: Harmonizome dataset NIBR DRUG-seq U2OS MoA Box Gene Expression Profiles
Set type: drug perturbation
Association: gene-drug perturbation associations by differential expression of gene following drug perturbation
Measurement: gene expression by RNA-seq

Increased expression (2):
- VCX (variable charge X-linked)
- GPX4 (glutathione peroxidase 4)

Decreased expression (1):
CHAC1

Gene list: BE-34-JO19_10uM
Dose=10uM, EIF2B4 modulator;Inhibits UPR, reactives translation targeting EIF2B4 (Novartis)
